Organism: Homo sapiens
Source: Harmonizome dataset LINCS L1000 CMAP CRISPR Knockout Consensus Signatures
Set type: gene perturbation
Association: gene-gene associations by differential expression of gene A following perturbation of gene B
Measurement: gene expression by L1000 assay

Increased expression (250):
MAP7, NUSAP1, TXNDC9, PRKACB, RPA3, HS2ST1, FABP1, NAT1, AQP3, GNAS, CXCL12, SCG5, SNAP25, CPVL, FABP4, HOXC6, GSTM3, MT1F, GGH, COQ8A, H2AZ2, NFATC3, STK10, MOCS2, ANPEP,
LOX, NPR3, PCSK1, EAPP, WT1, SPOCK2, NNMT, CYTL1, CGRRF1, ANGPT1, SLC26A2, TDO2, HACD1, CDH6, PPP1R2, TMEM38B, RCN2, CLCA1, CDKN3, ASF1A, EBAG9, FAM216A, SORL1, TXNIP, FRZB,
ACYP2, MT1E, UGT2B17, FOXC1, AMDHD2, LSM6, QDPR, UGT2B28, PITX3, PRKD3, SKAP2, VBP1, ITGB3BP, PCK1, UGT2B15, COMMD8, VCAM1, PURA, SEPTIN7, OSGEPL1, EIF4A3, CCNE2, POGLUT2, CCR7, MEIS1,
AIMP2, CETN2, CDC7, FNDC3A, DLEU1, MIS12, SLC39A14, RMI1, CCL19, ZG16, HMGCS2, MT1HL1, HLTF, DEFA4, TOMM34, GNG5, SDC2, IFI44, CKS2, PRIM1, TMEM14B, OIP5, AQP1, ID3, PTTG1,
ABHD10, ITK, RIDA, MAT2B, HAUS3, C11orf21, TM2D3, PSRC1, LAPTM4B, TOB1, PHTF2, CHEK2, INSIG1, FPGT, SELENOP, PROM1, PDZK1, EVI2A, CPS1, ITGAE, POLD2, ALG5, TEX30, L1CAM, IARS2,
NFKBIE, LSM3, LIPT1, CDC42EP3, RPL26L1, MICB, ATAD2, HAMP, FGFR3, PCSK1N, KLRB1, IMPA1, MGAT4A, FKTN, NDUFB6, PDGFC, PLA2G2A, MLH1, PHACTR2, ASTE1, FBXO3, FAM13B, MT1G, DCXR, SLC35D1,
DUT, PRG2, MAPKAPK5-AS1, PER3, CDCA4, TCEAL1, PEX3, GCG, SAR1B, CHGB, DMAC2L, WIPI1, SORD, ANP32B, ASF1B, DHCR24, MT1H, OSER1, PRPF4, RAB14, KRR1, CLEC2B, CARTPT, SLC16A6, ADH1C,
CCNB2, RLIG1, ZNF14, PKNOX1, UNG, AURKA, ACSL5, TENT5A, TPRKB, MACIR, SERPINA6, PCYOX1L, IL15, NSMF, SLC44A4, FAM30A, CHMP6, MTERF3, TENT5C, CPB1, UBE2E1, GEMIN2, RNF139, LYRM1, CCNA2,
DHRS2, PPAT, MPO, AGPAT5, CETN3, SERPINE2, LRP2, CMC2, MPHOSPH9, IRX5, B2M, MRPL36, SLC35A3, SNAI2, TPH1, NPAT, BCAS2, NUDT6, SLC27A2, ZBED8, CEL, CD59, SHLD2, HSF2, CNOT8,
SRGN, BIRC5, SPON1, ADK, ARMCX6, CLK4, CEP70, UGCG, RWDD2B, SLC27A5, VPS13A, CNNM3, POLG2, SYCP2, CYP4F3, NARS2, FKBP14, POFUT1, HMGN4, SLC22A4, KANSL2, CKAP2, NSL1, FST, CD48

Decreased expression (249):
S100A8, MGP, FIS1, S100A9, IL1RN, SERPINF1, EIF5A, TNFSF10, FXYD3, GPRC5A, PHLDA2, GSTP1, DDR2, CTSH, KIAA0930, OPHN1, PLAAT3, SERPINB2, S100A11, AUTS2, GPNMB, PCNA, SCGB2A1, TYMP, RBM47,
KLK11, PLK2, TMC5, IGFBP6, TRIP6, SERPINB9, HSPA1A, SPRR3, SULT1C2, KRT13, GULP1, CEACAM6, CARD10, LIMCH1, EZR, CRABP1, FCGRT, PRKAR2B, HSPB8, GPX1, MTUS1, COL5A2, ALOX5AP, SUPV3L1, MVP,
GJA1, PLS3, CHMP4A, CD9, RELB, TSPO, MGLL, MMP12, TICAM1, HSPH1, CES1, WARS1, CAV2, ITGAM, CDH1, MME, TFPI2, SCD5, GADD45A, TSPAN8, FMOD, AMIGO2, KLK10, PLCB4, PLXNB2,
MET, TPD52L1, COX7A1, TPST2, HLA-DQA1, TUBB2B, KLF4, DPYSL2, AGR2, CDKN1A, MX1, MYOF, PPP1R15A, GAS7, FBLN1, SCEL, COBL, KRT6A, BMP2, ACADVL, MEF2C, TRIB2, CSRP2, AZGP1, DUSP4,
IGF2R, ZMYM2, YBX3, ENAH, RIMS3, KRT7, CYRIA, GPX2, ZNF589, BCL3, LGR5, RNASE1, RHBDF1, TRIM22, RND3, SCGB1D2, SPINT2, SPRR1B, PLD3, NID1, RNF19B, COG7, COCH, MXRA5, KRT18,
NLRP2, RAB11FIP1, P4HA2, PHLDA3, ALDH1A1, SERPINB1, ROBO1, BEX1, SIRPA, BTG2, GRN, NCF2, MPPED2, CEACAM5, KCNJ2, PSAP, MKNK1, FGG, ALOX15B, TMEM176B, ACSL1, SPON2, EHD3, IFI27, MUC5B,
GPI, SAMM50, MEG3, IDH3B, TP63, SLC7A7, FOSB, ADAMTS1, LAD1, VLDLR, SLC7A5, ADGRL2, NOP56, VWF, SLC6A14, HMOX1, GCNT3, STAT6, CMAHP, CAPNS1, ALDH2, TMEM35A, PRAME, VCL, PLA1A,
EPB41L3, STX3, CEBPB, BCR, ANXA3, UCHL1, HSPA6, CHAC1, CD14, IRF6, DEPP1, ARG2, NR1H2, RASSF2, H2BC12, PLPP2, THBS2, CD81, GPR137B, PNMA2, PFKFB3, IL32, DMAC2, TCF4, AGAP1,
GSDME, PRNP, NFE2L3, SLC67A1, ATF3, SPOCK1, GABARAPL1, LYN, FRMD4B, MAF, CCL20, TRIM29, SPTBN1, HLA-DPA1, SCPEP1, PLEKHA5, TNFRSF10B, EPHX1, ANO1, RAB38, CCP110, PTHLH, LAMP3, MNAT1, TTC17,
GPX4, TLE5, KRT15, COLEC12, EMP1, PTGIS, SRC, USP6NL, MAFB, TGM2, CPM, PRSS8, KRT23, FBN2, CLDN4, SLC12A2, FLI1, EPS8L2, NCF1C, STXBP6, NME3, ASRGL1, PDE8B, RHOBTB1

Set: PLAT
plasminogen activator, tissue. This gene encodes tissue-type plasminogen activator, a secreted serine protease which converts the proenzyme plasminogen to plasmin, a fibrinolytic enzyme. Tissue-type plasminogen activator is synthesized as a single chain which is cleaved by plasmin to a two chain disulfide linked protein. This enzyme plays a role in cell migration and tissue remodeling. Increased enzymatic activity causes hyperfibrinolysis, which manifests as excessive bleeding; decreased activity leads to hypofibrinolysis which can result in thrombosis or embolism. Alternative splicing of this gene results in multiple transcript variants encoding different isoforms. [provided by RefSeq, Jul 2008] (NCBI Entrez Gene Database, 5327)
Link: https://ncbi.nlm.nih.gov/gene/5327
